Gene list: LJP006 MCF10A 24H-dasatinib-0.12
Species: Homo sapiens
Database: Enrichr library LINCS L1000 Chem Pert
Set type: genes differentially expressed after treatment with a drug or compound
Resource: https://clue.io/

Up-regulated or higher (141):
TXNIP, GPNMB, KYNU, MEIS1, MUC1, PAPSS2, ADD3, CDH1, NR4A2, MOCOS, CYB5A, CCN3, H2AC25, P4HTM, GLRX, CLDN3, PLA2G2A, SGK1, ARL6IP5, ALOX5AP, VCAN, C1R, DNAJC12, TNFSF10, PPL,
MAP3K5, S100A9, BEX1, TMT1A, RFX5, TSC22D3, GUSBP3, CILP, TST, CHI3L1, TMEM59, NNMT, CLC, GULP1, LCN2, SYNE2, IFITM1, ERMP1, MAP7, BBX, CBLB, SLC15A2, SLPI, RPS27L, APOD,
SELENBP1, NOTCH2NLA, CFB, PDCD4, CITED2, SPTSSA, PYCARD, ATP8B1, NCK1, PDE4DIP, LXN, TMPRSS4, PNPLA4, PLEKHB1, RBM47, CTSD, FXYD3, CYFIP2, DEFB1, ITGB4, PCBP2, KRT7, ESRP1, SLC38A2, NMRK1,
PLK2, XIST, PERP, IFNGR1, RGS2, CD46, FAM13A, LTBP3, CRYAB, CAPN1, S100A4, CD24, TRIM29, ADAM10, BEX4, PNRC1, DDX17, KLF4, HOXB2, ALCAM, SLC1A1, LY96, C3, SPON1, PRKAR2B,
TRIM22, SLC44A4, AHNAK2, ACKR3, PDZK1IP1, NFIL3, PARP8, SKAP2, SLC34A2, CLDN7, BCL6, RARRES1, NIT2, CEMIP, S100A14, HOOK2, GSE1, SPINT1, PRR15L, YPEL5, MGST2, KRT23, S100A8, BEX3, PAM,
SEL1L3, VTCN1, DUSP10, CTSO, EHD3, DAB2, C1RL, PTGS1, SESN1, BTG1, HBB, CLDN10, SOD2, DCN, EHF, HOXA5

Down-regulated or lower (61):
- ABCG2 (ATP binding cassette subfamily G member 2 (JR blood group))
- ACTN1 (actinin alpha 1)
- ALDH1A2 (aldehyde dehydrogenase 1 family member A2)
- ANO1 (anoctamin 1)
- APOB (apolipoprotein B)
- ARPP19 (cAMP regulated phosphoprotein 19)
- AURKB (aurora kinase B)
- AXL (AXL receptor tyrosine kinase)
- BCAT1 (branched chain amino acid transaminase 1)
- CAV1 (caveolin 1)
- CAVIN1 (caveolae associated protein 1)
- CCN1 (cellular communication network factor 1)
- CCND2 (cyclin D2)
- CDC20 (cell division cycle 20)
- CEP55 (centrosomal protein 55)
- COL4A1 (collagen type IV alpha 1 chain)
- COL4A2 (collagen type IV alpha 2 chain)
- COL4A6 (collagen type IV alpha 6 chain)
- CSRP2 (cysteine and glycine rich protein 2)
- DDX3Y (DEAD-box helicase 3 Y-linked)
- DKK3 (dickkopf Wnt signaling pathway inhibitor 3)
- DMD (dystrophin)
- DTL (denticleless E3 ubiquitin protein ligase adapter)
- EFEMP1 (EGF-like fibulin extracellular matrix protein 1)
- EIF1AY (eukaryotic translation initiation factor 1A Y-linked)
- FERMT2 (FERM domain containing kindlin 2)
- FGFR1 (fibroblast growth factor receptor 1)
- FOSL1 (FOS like 1, AP-1 transcription factor subunit)
- G0S2 (G0/G1 switch 2)
- HMGA2 (high mobility group AT-hook 2)
- HSP90AB1 (heat shock protein 90 alpha family class B member 1)
- IGFBP3 (insulin like growth factor binding protein 3)
- IGFBP5 (insulin like growth factor binding protein 5)
- KDM5D (lysine demethylase 5D)
- MAGEA3 (MAGE family member A3)
- MAGEA6 (MAGE family member A6)
- MEIS2 (Meis homeobox 2)
- MGP (matrix Gla protein)
- MSX1 (msh homeobox 1)
- MYBL2 (MYB proto-oncogene like 2)
- MYL9 (myosin light chain 9)
- NR2F6 (nuclear receptor subfamily 2 group F member 6)
- PCDH9 (protocadherin 9)
- PDXK (pyridoxal kinase)
- PHLDA1 (pleckstrin homology like domain family A member 1)
- PTGER3 (prostaglandin E receptor 3)
- RPS4Y1 (ribosomal protein S4 Y-linked 1)
- SCML1 (Scm polycomb group protein like 1)
- SDC4 (syndecan 4)
- SERPINE1 (serpin family E member 1)
- SNRPB (small nuclear ribonucleoprotein polypeptides B and B1)
- SPARCL1 (SPARC like 1)
- TAGLN (transgelin)
- TGFB1I1 (transforming growth factor beta 1 induced transcript 1)
- TMEM158 (transmembrane protein 158)
- TPX2 (TPX2 microtubule nucleation factor)
- TUBB2A (tubulin beta 2A class IIa)
- TUBB3 (tubulin beta 3 class III)
- TUBB4B (tubulin beta 4B class IVb)
- UBE2S (ubiquitin conjugating enzyme E2 S)
- VEGFA (vascular endothelial growth factor A)
